Six6 Jurkat-Cas9 T-All Line GSE148658 1
Homo sapiens, Enrichr library RNAseq Automatic GEO Signatures Human

Study: GSE148658
Set type: genes differentially expressed between conditions of a GEO RNA-seq study

Up-regulated or higher (250):
SOSTDC1 CERS4 SLC35H1 ETS1 RP11-572P18.1 GFRA1 RNPEPL1 ICAM5 VPS16 BTBD3 HMGCR GRAMD1A CRTC2 TLE1 PPP2R3B UCKL1 PARM1 TECPR1 ZNF710 PRAF2 SLC12A6 DHCR7 ZFP64 PNPLA6 PTK2
PORCN PARVG ADCY3 NOL4L FDFT1 TNK2 SPON2 ITGA1 CD1A CPXM1 CDC25B SOX4 AC004057.1 OSBPL5 NATD1 ZCCHC3 LINC03040 LSAMP PIK3R5 CCNB1IP1 ALDH1A2 ZBTB12 NCOA3 MAML3 IFITM1
TOX MFAP4 SEMA4C MXD4 CYP51A1 ADAMTS19 TRBV12-3 GGT7 RASSF2 RGS12 MAN2C1 SCAND1 LIMD2 MEX3A RAP1GAP RBCK1 SEPTIN1 CD1D SOX12 GPSM1 DENND1C RGL2 DPF3 RNF44 PYGB
TRBJ1-5 SNPH GID8 IKZF2 PPDPF TRBJ1-3 GRAP2 RBM38 TRAT1 NDRG3 ADD3 APBA2 HMGCS1 TUBA1A CCDC106 DLGAP4 H3P6 JUN GNAZ RPS28 NREP SLC29A2 TMEM54 ITGA4 ST3GAL1
ZGPAT TMC8 SRC H1-10 RFTN1 CD1C GPC2 RHOH PCIF1 TMEFF1 PER1 GCSAML FASN BARHL2 JARID2 STX16 ELMO2 SQLE TRAV8-4 PCED1A SNHG32 LYL1 SYS1 SPOCK2 ACSS1
KRT1 SV2C PEDS1 RFLNA MED16 GPR174 NR2F2 HDAC9 STT3B CPNE1 NPAS2 TRAC ZFP36L1 SMIM43 LZTFL1 RCBTB2 PPP1R16B ITK BCAS4 DGKA PATZ1 SPSB3 NRROS VANGL2 CCNO
CD38 PKIG VGLL4 GATA3 SCAMP4 MVD ITM2B RHPN1 TRIB2 MICAL1 LLGL1 BCKDHA HDAC5 HHIP TGIF2 ZFTA C20orf96 EHMT2 CSNK1E TRBJ1-6 NINL SS18L1 SPRY1 PIMREG GIPC1
APBB1 STK11IP ARID5B TRBC1 SLC25A6 PDGFC FYB1 ADCY10P1 TERT SIX6 ZXDB POPDC1 MATCAP1 STING1 TCF7 WIZ LY9 ITM2A DUSP1 IRX3 ERGIC1 MYLIP VPS51 MCC UBE2J1
JCAD ARL4C ARPP21 EPAS1 JUND PHC1 PPM1H MSMO1 SREBF2 PRKD2 PLCG1 MID1IP1 TXNIP ZNF444 TRIB3 ZNF493 ARID5A RASAL3 RNF114 SCD PTPRC MSH5 ZNF777 TRAF4 PEX5L
GOLGA2P7 RNF125 KCNK1 STMN3 LRP5 CERKL RMND5B GORASP1 PITPNM1 LDLR TBC1D20 USP11 RIN3 SLC6A20 ZNF521 PRDM8 HDAC7 CORO7 PLXNB1 TMEM26 JAK3 ELF1 TRBJ1-4 MPST MCRIP1

Down-regulated or lower (250):
AGRN CYBA TENT5A NUP62CL TEX19 NHSL1 MYL6 GTF3C5 JAG1 ATP5IF1 LDLRAP1 FABP5P7 NTF3 RP11-134F2.8 ITGB3 DTX1 MAT1A MRPL18 PLS3 DAB2IP PYGO1 GAREM1 DOCK5 WDR82 SLIRP
PPID UBA2 TEAD4 FGFR3 ACY3 SPECC1 RHOU DUSP9 RPS26 EIF4E3 SEM1 RRM2 TENT5C CBS EPHA3 MAP1A TPBG HSPE1 ARHGEF26 CXCR3 DENND2D FRY NDUFB3 IFI44 RPS6KA2
NRDC ZNF185 DAPK1 HSPA4L CYP26B1 SWI5 CD2 SLC16A9 MRPL33 RORB NSMF LMO4 SLC7A8 ERCC6L PGK1 HKDC1 IRF8 DBI LSM3 GTF3C3 PI16 SNRPG SUZ12 IL7R COX7A2
PLXNB2 NRIP3 DZIP1 SLCO3A1 PSMC6 CST3 PSME2 DAAM2 MYLK PTPRD ABCB10 CA8 NCKAP1L PCLAF BCLAF1 SPATS2L NPTX2 TFAP2C GABRB2 ACADVL GPER1 TIMM10 SNTG2 PALLD IFI30
SHQ1 PPP1R14C SLC12A7 CCND2 FERMT2 UBQLN4 HMGN5 BLK SYT7 IFT25 EMX1 FA2H TSLIG1 CHCHD3 DTX3L IGLL1 RAB27B PRR5 ATP5ME NCS1 ETS2 SLC44A1 ARHGEF3 RGPD1 PAPSS2
BOLA3 TTC16 SUPT4H1 UBE2E2 PKP1 GPR55 BTNL9 PLD1 IMPA2 CORO2A CLU PDE4D ZNF516 CASP4 FAM107B GIMAP4 EFEMP1 UTP20 MRPL51 RUNX3 ALCAM KIF21A SEC61G PBK TEX15
COX16 TNFRSF4 ARMH1 BMP10 TWIST1 STXBP6 RXRA AK6 MICAL2 EIF1AY DYSF C9orf78 GBP1 CASP1 KANK2 PRDX3 DACH1 B4GALNT4 SP5 SPRY4 FGFR4 ATP5MK ESPN IL32 KRT17P2
S100A4 DPP10 AZIN1 SSBP1 ATP5MF BCHE CHCHD7 GALNT2 EBF3 ANXA2 CNIH4 MPP3 PDLIM1 DNAH10 MEIS2 NEXN TPTEP1 KCNMB1 ARHGEF16 CYRIA ADI1 ACTG2 SLA PSMA4 GTSF1
PSMC5 PITPNM2 ZAP70 CD79A SRGN CALR EPHB2 JAG2 MYO7B TMA7 TP53I11 TNIK ACSL5 CD151 GPR157 NDUFC1 EFHD1 HSPA1B SPTB FSTL1 CEP170B STS EIF2B1 SNRPE TMEM64
CCDC78 BCL11A DOCK3 TALDO1 GALNT9 AK4 DCLK2 PERP DLX1 U2SURP GLDC NETO1 MOCS1 FZD1 AUTS2 NUP107 UQCRQ MNS1 ABI3 BRCA2 FRMD4A GNGT2 RGS3 USP7 TMSB15A
